Silenced gene: SLC50A1
Species: Homo sapiens
Database: CM4AI KOLF21J CRISPRi Gene Perturbation Atlas, Harmonizome

Up-regulated genes (261):
RNF113A, CABCOCO1, S100A5, POU2F3, CDK5RAP3, APC2, ATP1A4, IZUMO3, SHOX2, C1orf141, GNRHR, RAB3C, CHADL, NRDC, EIF2AK3, ALS2, SACK1A, ARHGEF7, C8orf90, TTC24, DGCR6, COL19A1, LTB, RSPH10B, SLC38A3,
WAS, ZACN, BMAL1, CRYBA1, AP1S2, GPR83, SLC60A1, NSF, SERPINA11, TAS2R19, PABPN1, SUCO, ELOA2, CNOT6L, CEACAM8, AKAP17A, ZNF541, SERPINB10, TLE4, CYP26B1, PPP2R2D, TTL, CRYGN, CRYBB2, NIM1K,
VN1R2, CPSF4L, PITX3, TRIM74, TCAF2, FOXP3, GPI, LRRC4, KCNMB1, CLEC12A, TDRD1, MFF, COLEC10, VSTM1, HSD17B13, SLC10A6, TAFA3, PECAM1, TIMM23, SLC10A4, F2, ENPP1, SLC16A6, LRRN4CL, CHRD,
ANKRD2, KCNK3, EXD2, SLC35A5, MTMR9, MROH5, JADE1, POTEF, ISM2, ZNF384, IGSF21, APOL3, GZMM, FAM9B, SLC51B, HELQ, PIK3R6, RAB7A, THEMIS, GBP3, CCR9, MRPS5, CTAGE9, AGR2, HRG,
ANO3, DNAI7, FYB2, CYBRD1, AGBL4, NFATC4, LMNTD1, FIMP1, FGF9, SLC5A11, GPLD1, WFDC8, SCRT2, UTRN, RS1, FAM107B, RAMP1, AKR1B15, ABCB1, AZGP1, MYH7B, ENTPD3, B3GNT8, TOB1, RAB36,
ZXDA, TCP11X2, MYH6, TMPPE, ALG1, TRPC5OS, DMRTC1, CIITA, APOL1, KLHL31, ZNF621, VDAC1, HBA2, KRT222, RERGL, S100A9, PDE4A, FAM174B, SCN4B, TEX48, SIM1, LY6L, FEZ2, ATP8B3, ARIH2,
DRC1, NBPF10, EPX, LAMB4, CLEC4G, SDR16C5, C13orf46, ABCD3, C8orf74, NOTCH2NLR, ZNF782, FCRL5, OR3A2, GOLGA8K, KIF3B, MAP2K1, PODNL1, OR2B6, TRIM26, GPR179, BMX, SPC25, DNASE1, MRPL53, THTPA,
DUS1L, KLHL35, GPR85, TMIGD3, ABCC9, HES3, PSD2, SLC35B3, NFILZ, CLDN23, MEIOSIN, PTP4A1, KCNIP3, BMP8B, FBXL22, PRR23A, EIF2AK2, YPEL4, SYTL3, ABCA9, PGM1, AHDC1, MPV17L, BMP5, PAPOLB,
EIF2S3B, GOLGA6L7, GALNT15, LOC102724877, TEX11, PKD1L1, GALNTL5, GOLGA6B, CFAP276, ZNF831, TYRP1, SMIM15, OXER1, CYP4A22, F2RL2, HSD17B8, CUL2, FAN1, OAZ3, ABCA13, MAP1LC3C, RNF222, C18orf63, TSEN15, DIO3,
GABRA4, TGM4, TRPV3, PIGZ, XCR1, TFAP2E, PLA2G2C, SH3BP4, S100A1, PXN, PDILT, PDCD1LG2, CORO6, CCDC170, SMIM35, ZNF705G, ABL2, TEX29, HK3, PLA1A, IFT70A, CXCL13, ACKR2, CAPN9, CFB,
LKAAEAR1, ZDHHC14, TMEM163, PRKAA2, GJD2, SLC22A1, GLB1L, OR4M2, PCDHGB4, GCKR, PRR29
